Gene list: c-Kit-IN-1_LS 180
Species: Homo sapiens
Database: Harmonizome dataset Tahoe Therapeutics Tahoe 100M Perturbation Atlas
Description: c-Kit-IN-1 perturbation in LS 180 cell line (Tahoe Therapeutics)
Set type: drug perturbation
Association: gene-drug perturbation associations by differential expression of gene following drug perturbation
Measurement: gene expression by RNA-seq

Increased expression (100):
- GMDS (GDP-mannose 4,6-dehydratase)
- EEF2 (eukaryotic translation elongation factor 2)
- EXT1 (exostosin glycosyltransferase 1)
- AGAP1 (ArfGAP with GTPase domain, ankyrin repeat and PH domain 1)
- LDHA (lactate dehydrogenase A)
- MUC6 (mucin 6, oligomeric mucus/gel-forming (gene/pseudogene))
- HSP90AB1 (heat shock protein 90 alpha family class B member 1)
- SLC12A2 (solute carrier family 12 member 2)
- ASPH (aspartate beta-hydroxylase)
- LRBA (LPS responsive beige-like anchor protein)
- HNRNPA1 (heterogeneous nuclear ribonucleoprotein A1)
- MYH9 (myosin heavy chain 9)
- SLC2A1 (solute carrier family 2 member 1)
- PTEN (phosphatase and tensin homolog)
- EEF1A1 (eukaryotic translation elongation factor 1 alpha 1)
- NUP58 (nucleoporin 58)
- SRRM2 (serine/arginine repetitive matrix 2)
- PABPC1 (poly(A) binding protein cytoplasmic 1)
- KRT8 (keratin 8)
- ZFAND3 (zinc finger AN1-type containing 3)
- MYO5B (myosin VB)
- ARHGAP26 (Rho GTPase activating protein 26)
- GSK3B (glycogen synthase kinase 3 beta)
- COG5 (component of oligomeric golgi complex 5)
- HSPA8 (heat shock protein family A (Hsp70) member 8)
- HSP90AA1 (heat shock protein 90 alpha family class A member 1)
- PDZD8 (PDZ domain containing 8)
- PCBP2 (poly(rC) binding protein 2)
- FBXW7 (F-box and WD repeat domain containing 7)
- FHIP1A (FHF complex subunit HOOK interacting protein 1A)
- PRRC2C (proline rich coiled-coil 2C)
- AKAP13 (A-kinase anchoring protein 13)
- SMYD3 (SET and MYND domain containing 3)
- KRT18 (keratin 18)
- ATP2B1 (ATPase plasma membrane Ca2+ transporting 1)
- PRELID2 (PRELI domain containing 2)
- UBA6 (ubiquitin like modifier activating enzyme 6)
- NBAS (NBAS subunit of NRZ tethering complex)
- MED13 (mediator complex subunit 13)
- VEGFA (vascular endothelial growth factor A)
- LPP (LIM domain containing preferred translocation partner in lipoma)
- SPTBN1 (spectrin beta, non-erythrocytic 1)
- TEAD1 (TEA domain transcription factor 1)
- SIK3 (SIK family kinase 3)
- SFPQ (splicing factor proline and glutamine rich)
- NEBL (nebulette)
- HIVEP2 (HIVEP zinc finger 2)
- SAMD4A (sterile alpha motif domain containing 4A)
- EPS8 (EGFR pathway substrate 8, signaling adaptor)
- NPM1 (nucleophosmin 1)
- KDM4C (lysine demethylase 4C)
- SPTAN1 (spectrin alpha, non-erythrocytic 1)
- MACF1 (microtubule actin crosslinking factor 1)
- TRIO (trio Rho guanine nucleotide exchange factor)
- EIF4G2 (eukaryotic translation initiation factor 4 gamma 2)
- FHIT (fragile histidine triad diadenosine triphosphatase)
- CNOT1 (CCR4-NOT transcription complex subunit 1)
- USP9X (ubiquitin specific peptidase 9 X-linked)
- ANKRD11 (ankyrin repeat domain 11)
- LRRFIP1 (LRR binding FLII interacting protein 1)
- DLG1 (discs large MAGUK scaffold protein 1)
- ANKRD17 (ankyrin repeat domain 17)
- PARD3B (par-3 family cell polarity regulator beta)
- PSME4 (proteasome activator subunit 4)
- CDC42BPA (CDC42 binding protein kinase alpha)
- TFRC (transferrin receptor)
- ATXN1 (ataxin 1)
- VCL (vinculin)
- SLCO1B3 (solute carrier organic anion transporter family member 1B3)
- RPL3 (ribosomal protein L3)
- NCKAP1 (NCK associated protein 1)
- PTGES3 (prostaglandin E synthase 3)
- PTBP3 (polypyrimidine tract binding protein 3)
- GOLGA4 (golgin A4)
- PSAT1 (phosphoserine aminotransferase 1)
- PICALM (phosphatidylinositol binding clathrin assembly protein)
- CLTC (clathrin heavy chain)
- GLS2 (glutaminase 2)
- RNF145 (ring finger protein 145)
- CARD16 (caspase recruitment domain family member 16)
- ARL15 (ARF like GTPase 15)
- DYRK1A (dual specificity tyrosine phosphorylation regulated kinase 1A)
- CLCN3 (Cl-/H+ antiporter 3)
- CSNK1A1 (casein kinase 1 alpha 1)
- MACC1 (MET transcriptional regulator MACC1)
- UBE2H (ubiquitin conjugating enzyme E2 H)
- USP34 (ubiquitin specific peptidase 34)
- ACTN4 (actinin alpha 4)
- PPP2R2A (protein phosphatase 2 regulatory subunit Balpha)
- FNIP1 (folliculin interacting protein 1)
- PNN (pinin, desmosome associated protein)
- ERO1A (endoplasmic reticulum oxidoreductase 1 alpha)
- KMT2C (lysine methyltransferase 2C)
- VMP1 (vacuole membrane protein 1)
- GARS1 (glycyl-tRNA synthetase 1)
- WAC (WW domain containing adaptor with coiled-coil)
- TRIM2 (tripartite motif containing 2)
- TPD52 (tumor protein D52)
- MGAT5 (alpha-1,6-mannosylglycoprotein 6-beta-N-acetylglucosaminyltransferase)
- HSPA9 (heat shock protein family A (Hsp70) member 9)

Decreased expression (100):
- HSPA5 (heat shock protein family A (Hsp70) member 5)
- ATP1B1 (ATPase Na+/K+ transporting subunit beta 1)
- NPSR1 (neuropeptide S receptor 1)
- TPT1 (tumor protein, translationally-controlled 1)
- RPS6 (ribosomal protein S6)
- CD55 (CD55 molecule (Cromer blood group))
- PTMA (prothymosin alpha)
- RPLP1 (ribosomal protein lateral stalk subunit P1)
- GCC2 (GRIP and coiled-coil domain containing 2)
- HSP90B1 (heat shock protein 90 beta family member 1)
- FTL (ferritin light chain)
- GAPDH (glyceraldehyde-3-phosphate dehydrogenase)
- AGR2 (anterior gradient 2, protein disulphide isomerase family member)
- EZR (ezrin)
- RPS8 (ribosomal protein S8)
- GDF15 (growth differentiation factor 15)
- TMSB10 (thymosin beta 10)
- RPS27A (ribosomal protein S27a)
- ANXA2 (annexin A2)
- ANTXR2 (ANTXR cell adhesion molecule 2)
- RPS27 (ribosomal protein S27)
- SERPINE2 (serpin family E member 2)
- RPS12 (ribosomal protein S12)
- TPM4 (tropomyosin 4)
- RPL13A (ribosomal protein L13a)
- FERMT1 (FERM domain containing kindlin 1)
- PRSS3 (serine protease 3)
- BTG1 (BTG anti-proliferation factor 1)
- RPLP2 (ribosomal protein lateral stalk subunit P2)
- RPL31 (ribosomal protein L31)
- RPS29 (ribosomal protein S29)
- ITGB4 (integrin subunit beta 4)
- SCD (stearoyl-CoA desaturase)
- RNF217 (ring finger protein 217)
- RPL34 (ribosomal protein L34)
- RPS13 (ribosomal protein S13)
- RPS3 (ribosomal protein S3)
- RPL12 (ribosomal protein L12)
- MT2A (metallothionein 2A)
- VDAC1 (voltage dependent anion channel 1)
- NALF1 (NALCN channel auxiliary factor 1)
- RPL36 (ribosomal protein L36)
- RPL26 (ribosomal protein L26)
- KLF5 (KLF transcription factor 5)
- B2M (beta-2-microglobulin)
- FTH1 (ferritin heavy chain 1)
- RPL35A (ribosomal protein L35a)
- S100A6 (S100 calcium binding protein A6)
- TNS4 (tensin 4)
- PNISR (PNN interacting serine and arginine rich protein)
- RPS25 (ribosomal protein S25)
- ISG15 (ISG15 ubiquitin like modifier)
- SOX4 (SRY-box transcription factor 4)
- MAML2 (mastermind like transcriptional coactivator 2)
- ZNF33A (zinc finger protein 33A)
- RIN2 (Ras and Rab interactor 2)
- GNAS (GNAS complex locus)
- RPS19 (ribosomal protein S19)
- RPL38 (ribosomal protein L38)
- PPARG (peroxisome proliferator activated receptor gamma)
- IER3 (immediate early response 3)
- KLF3 (KLF transcription factor 3)
- RPS23 (ribosomal protein S23)
- ZBTB20 (zinc finger and BTB domain containing 20)
- GTF2IRD1 (GTF2I repeat domain containing 1)
- PNRC1 (proline rich nuclear receptor coactivator 1)
- AHNAK (AHNAK nucleoprotein)
- TMEM45B (transmembrane protein 45B)
- DYNC2I1 (dynein 2 intermediate chain 1)
- S100A9 (S100 calcium binding protein A9)
- MYO1E (myosin IE)
- CCND1 (cyclin D1)
- GPRC5A (G protein-coupled receptor class C group 5 member A)
- SMIM14 (small integral membrane protein 14)
- RPL37 (ribosomal protein L37)
- RRBP1 (ribosome binding protein 1)
- NR4A2 (nuclear receptor subfamily 4 group A member 2)
- RPS16 (ribosomal protein S16)
- HBP1 (HMG-box transcription factor 1)
- RPS14 (ribosomal protein S14)
- FNBP1L (formin binding protein 1 like)
- KIF5B (kinesin family member 5B)
- AHI1 (Abelson helper integration site 1)
- PHF3 (PHD finger protein 3)
- FBXO32 (F-box protein 32)
- KLHL24 (kelch like family member 24)
- IRF2BP2 (interferon regulatory factor 2 binding protein 2)
- ADD3 (adducin 3)
- RPL27A (ribosomal protein L27a)
- MUC5AC (mucin 5AC, oligomeric mucus/gel-forming)
- BAIAP2L1 (BAR/IMD domain containing adaptor protein 2 like 1)
- GREB1L (GREB1 like retinoic acid receptor coactivator)
- RB1CC1 (RB1 inducible coiled-coil 1)
- ZC3HAV1 (zinc finger CCCH-type containing, antiviral 1)
- RPL9 (ribosomal protein L9)
- ANAPC5 (anaphase promoting complex subunit 5)
- FBXL20 (F-box and leucine rich repeat protein 20)
- RPS24 (ribosomal protein S24)
- HMGB1 (high mobility group box 1)
- BZW1 (basic leucine zipper and W2 domains 1)
